Gene set: LJP005 HEPG2 24H-SU-11274-10
Species: Homo sapiens
Database: Enrichr library LINCS L1000 Chem Pert
Set type: genes differentially expressed after treatment with a drug or compound
Resource: https://clue.io/

Up-regulated or higher (42):
- AKR1C3 (aldo-keto reductase family 1 member C3)
- CHRDL1 (chordin like 1)
- SLC2A6 (solute carrier family 2 member 6)
- TNFAIP3 (TNF alpha induced protein 3)
- TFPI (tissue factor pathway inhibitor)
- PRSS3 (serine protease 3)
- SCD (stearoyl-CoA desaturase)
- AKR1C2 (aldo-keto reductase family 1 member C2)
- FHL1 (four and a half LIM domains 1)
- MAP1LC3B (microtubule associated protein 1 light chain 3 beta)
- HMGCS2 (3-hydroxy-3-methylglutaryl-CoA synthase 2)
- FDFT1 (farnesyl-diphosphate farnesyltransferase 1)
- G6PD (glucose-6-phosphate dehydrogenase)
- MGLL (monoglyceride lipase)
- ACLY (ATP citrate lyase)
- MLLT11 (MLLT11 transcription factor 7 cofactor)
- DHRS2 (dehydrogenase/reductase 2)
- LIMCH1 (LIM and calponin homology domains 1)
- YPEL5 (yippee like 5)
- MSMO1 (methylsterol monooxygenase 1)
- HMGCR (3-hydroxy-3-methylglutaryl-CoA reductase)
- ASAH1 (N-acylsphingosine amidohydrolase 1)
- PROCR (protein C receptor)
- UGDH (UDP-glucose 6-dehydrogenase)
- G0S2 (G0/G1 switch 2)
- ATF4 (activating transcription factor 4)
- SERPINE2 (serpin family E member 2)
- TXNIP (thioredoxin interacting protein)
- ALDOC (aldolase, fructose-bisphosphate C)
- NQO1 (NAD(P)H quinone dehydrogenase 1)
- KRT7 (keratin 7)
- ACAT2 (acetyl-CoA acetyltransferase 2)
- TSPAN8 (tetraspanin 8)
- SFRP1 (secreted frizzled related protein 1)
- EIF5A (eukaryotic translation initiation factor 5A)
- QPCT (glutaminyl-peptide cyclotransferase)
- HMGCS1 (3-hydroxy-3-methylglutaryl-CoA synthase 1)
- PLCB1 (phospholipase C beta 1)
- GCLC (glutamate-cysteine ligase catalytic subunit)
- AKR1C1 (aldo-keto reductase family 1 member C1)
- PPARG (peroxisome proliferator activated receptor gamma)
- STXBP1 (syntaxin binding protein 1)

Down-regulated or lower (65):
- ACAA2 (acetyl-CoA acyltransferase 2)
- ADGRG2 (adhesion G protein-coupled receptor G2)
- ADH1B (alcohol dehydrogenase 1B (class I), beta polypeptide)
- ANXA1 (annexin A1)
- AUTS2 (activator of transcription and developmental regulator AUTS2)
- BIRC5 (baculoviral IAP repeat containing 5)
- CBX1 (chromobox 1)
- CCNA2 (cyclin A2)
- CD24 (CD24 molecule)
- CDCA4 (cell division cycle associated 4)
- CDK1 (cyclin dependent kinase 1)
- CDO1 (cysteine dioxygenase type 1)
- CENPF (centromere protein F)
- CFI (complement factor I)
- COL1A2 (collagen type I alpha 2 chain)
- COL3A1 (collagen type III alpha 1 chain)
- CP (ceruloplasmin)
- CXADR (CXADR cell adhesion molecule)
- CXCL14 (C-X-C motif chemokine ligand 14)
- DLGAP5 (DLG associated protein 5)
- EIF5A (eukaryotic translation initiation factor 5A)
- ESR1 (estrogen receptor 1)
- GINS1 (GINS complex subunit 1)
- GINS2 (GINS complex subunit 2)
- GSTT1 (glutathione S-transferase theta 1)
- GTSE1 (G2 and S-phase expressed 1)
- H2AX (H2A.X variant histone)
- HMGB2 (high mobility group box 2)
- IFITM3 (interferon induced transmembrane protein 3)
- IGFBP7 (insulin like growth factor binding protein 7)
- KIF11 (kinesin family member 11)
- KIF15 (kinesin family member 15)
- KIF20A (kinesin family member 20A)
- LOC100505650
- LSM5 (LSM5 homolog, U6 small nuclear RNA and mRNA degradation associated)
- MATN2 (matrilin 2)
- MCM3 (minichromosome maintenance complex component 3)
- MCM4 (minichromosome maintenance complex component 4)
- MELK (maternal embryonic leucine zipper kinase)
- MKI67 (marker of proliferation Ki-67)
- MMP10 (matrix metallopeptidase 10)
- NUP85 (nucleoporin 85)
- NUSAP1 (nucleolar and spindle associated protein 1)
- PBK (PDZ binding kinase)
- PCP4 (Purkinje cell protein 4)
- PLK1 (polo like kinase 1)
- POLE2 (DNA polymerase epsilon 2, accessory subunit)
- RARRES2 (retinoic acid receptor responder 2)
- RFC3 (replication factor C subunit 3)
- RRM1 (ribonucleotide reductase catalytic subunit M1)
- SERPINF1 (serpin family F member 1)
- SERPING1 (serpin family G member 1)
- SPARCL1 (SPARC like 1)
- SPINK5 (serine peptidase inhibitor Kazal type 5)
- SPP1 (secreted phosphoprotein 1)
- SST (somatostatin)
- STMN1 (stathmin 1)
- TDO2 (tryptophan 2,3-dioxygenase)
- TK1 (thymidine kinase 1)
- TMEM47 (transmembrane protein 47)
- TMSB15A (thymosin beta 15A)
- TOP2A (DNA topoisomerase II alpha)
- UBE2C (ubiquitin conjugating enzyme E2 C)
- ZFP36L1 (ZFP36 like 1 zinc finger CCCH-type)
- ZWINT (ZW10 interacting kinetochore protein)
